Organism: Homo sapiens
Source: Enrichr library Diabetes Perturbations GEO 2022
Set type: genes differentially expressed in disease samples or models against controls
Resource: https://appyters.maayanlab.cloud/#/Gene_Expression_T2D_Signatures

Up-regulated or higher (187):
ABLIM3, ACLY, ADAMTS12, ADAMTS6, ADAMTS7, ADCY10, ADNP, AGPAT2, ALS2CL, AMN, ANGPTL8, APC2, APLN, APLNR, ARAP3, ARSJ, ASB12, ATP2B2, AXIN2, B3GAT2, B4GALNT2, B4GALNT3, BAHCC1, BCL6, BCL6B,
BCL9L, BRINP1, CABP1, CAPN12, CCDC142, CCL2, CCR3, CCR9, CDCP2, CDH23, CDH5, CEP85L, CFAP70, CHRM1, CIITA, CLEC12B, CMKLR1, CNTN2, COL5A3, CXCL11, CYP19A1, DDI2, DGAT2, DIO2, DKK1,
DMRT2, DNAH11, DNAH17, DNAJC22, EFCAB5, EFCAB8, EGR1, EPHB1, FAM124B, FAM163B, FASN, FGF21, FGF5, FOS, FOSB, FOXR1, GAD2, GAS2L2, GHRHR, GPD1, GPR141, GPR17, GPRIN1, GRIN3A, HHIPL1,
HHIPL2, HNF1A, HPCA, HR, HTR7, IL22RA1, INSIG1, KLB, KLHDC7A, KRT20, LDLR, LDLRAD1, LEP, LILRA6, LMOD3, LRRC14B, LRRIQ1, MASP1, MC3R, MEFV, MFRP, MLC1, MLXIPL, MOGAT2, MROH6,
MST1R, MTMR7, MUC6, MYH4, MYH7, MYOT, MYRFL, NAV3, NHERF4, NID2, NLRC4, NLRP3, NOS2, NR5A2, OLR1, OXTR, PAQR9, PCDH17, PCDHA1, PCDHGA11, PCDHGA5, PCDHGA6, PCDHGB1, PCDHGB2, PCDHGB5,
PCDHGB6, PCDHGB7, PCDHGC3, PCDHGC5, PFKFB3, PLA2G4B, PLXND1, PMP2, PNPLA3, PPARG, PRKCG, PRND, PRRT2, PRRT4, PTCH2, PTK6, PTPRT, RASD1, RASGRP3, RCOR2, RGS22, RNF24, RP1, RPS12, RTN4RL2,
SCUBE3, SEC14L4, SEC31B, SH2B2, SH3PXD2A, SH3TC1, SHANK3, SIGLEC1, SIK2, SLC16A14, SLC27A6, SLC28A2, SLC5A12, SLC9A3, SLFN5, SNED1, SNTB1, SOX7, SP6, SRCAP, SYCP2, SYT12, TEKT3, TENM1, THEM5,
TLR9, TMEM179, TMEM232, TRABD2B, TRPV3, TTC21A, UCP3, UNC5CL, VASH1, WNT8B, ZDHHC23, ZIC5

Down-regulated or lower (167):
ABCB5, ACBD7, ACTA1, ACTG2, ADAM28, ADAM7, ADGRG7, AGR2, ANK1, ANKRD22, ANXA13, APOA1, APOB, ARHGAP40, ASGR1, ATP2B3, AZGP1, BCL2L15, BHMT, BNIPL, BPIFA1, BPIFB3, BPIFB4, CALCB, CARTPT,
CD52, CDH17, CES5A, CITED1, CKM, CLDN14, CLDN3, CLDN4, CLDN8, CLPS, CLPSL2, CNN1, COCH, CPS1, CRISP1, CRYBA4, CRYGC, CSF3, CST11, CST8, CWH43, CYP1A2, DAB1, ELF5, ELOVL4,
EPPIN, FABP1, FBXL22, FETUB, FGB, FSTL5, FXYD4, GATA3, GC, GFY, GJB1, GLB1L3, GLDC, GPR82, GPX5, GPX6, GSTA2, HOXA10, HOXA11, HOXD11, HOXD13, HPSE2, HS3ST4, HSD3B1, IGFLR1,
IRX1, KCNC1, KCNN2, KIF5C, KNG1, KRT23, KRT4, KRT5, LCN10, LCN6, LCN8, LCN9, LIPH, LTF, LY6D, LY6G5B, LY6G5C, MFSD2A, MPPED2, MUC15, MYBPC1, MYO3B, NRN1, NTSR1, OBP2A,
OBP2B, ODAM, ODF1, OMP, OPTC, OTOGL, OVCH2, P2RX1, PATE1, PATE4, PCP4, PDLIM3, PGC, PHEX, PLAC8, PLG, POPDC1, POU1F1, PTGS2, PTPN5, RAB26, RASEF, REG3G, RHCG, RHOV,
RIMS1, RNASE10, RNASE12, RNASE9, ROS1, RPL3L, RPRM, S100A14, S100A5, SCGB1C1, SGCA, SH3BGR, SHANK1, SLC14A2, SLC28A3, SMCP, SMPX, SNX31, SOST, SPAG11A, SPAG11B, SPINK4, SPINK5, SPINK8, SPINT3,
SPINT4, SYNDIG1, TECTA, TFAP2A, TFAP2B, TNNC2, TPM2, TRPV6, UGT2A1, UPK2, VASH2, VMO1, VWA5B2, WEE2, WFDC13, WFDC9, WIF1

Set: GSE149468 Fasting-22Hrs Mm PerigonadalWAT
Study: GSE149468
